CDK5
Homo sapiens, Harmonizome dataset CM4AI KOLF21J CRISPRi Gene Perturbation Atlas

cyclin-dependent kinase 5. This gene encodes a proline-directed serine/threonine kinase that is a member of the cyclin-dependent kinase family of proteins. Unlike other members of the family, the protein encoded by this gene does not directly control cell cycle regulation. Instead the protein, which is predominantly expressed at high levels in mammalian postmitotic central nervous system neurons, functions in diverse processes such as synaptic plasticity and neuronal migration through phosphorylation of proteins required for cytoskeletal organization, endocytosis and exocytosis, and apoptosis. In humans, an allelic variant of the gene that results in undetectable levels of the protein has been associated with lethal autosomal recessive lissencephaly-7. Alternative splicing results in multiple transcript variants. [provided by RefSeq, May 2015] (NCBI Entrez Gene Database, 1020)

Set type: gene perturbation
Association: gene-gene perturbation associations by differential expression of gene A following perturbation of gene B
Measurement: gene expression by RNA-seq

Increased expression (230):
FAM3D, CRB1, PON1, UPB1, SPDYE4, OR2AG1, DAPP1, UCP1, FOXR1, OLIG3, SCNN1G, DNASE1L2, AKR1C2, LRRTM1, SYCP2, GPR6, NTRK2, CD5, INHBB, MYBPHL, NOTO, LRRD1, ZNF492, SERPINA12, GRIA2,
GABRA1, DIRAS2, TBATA, FAM216B, PRDM12, HLA-DPA1, TMC8, OR56A5, NR4A3, CLCF1, PCDHGA11, TPRX1, WNT8B, FOXJ1, TMEM121, GPR21, GPR20, ADAD2, MS4A18, TMEM72, OR2AJ1, SLC28A2, TTLL2, MAGED4, PLK5,
BTBD16, LOC124906892, DMAC2, CCDC9B, UNC93A, ROPN1L, CAPN6, SIM1, RHCG, OR2T8, OTOR, FMO3, GGTA1, RNF227, VXN, OR2I1, TEX53, AGA-DT, PRRT1B, C17orf113, CLEC20A, H2BW2, PPDPFL, GARIN4, MPIG6B,
TMPRSS4, SLC22A8, SYT15, ZIC4, GOLGA7B, FCGR2B, C3orf80, GAPDHS, WNT11, VSX2, MAP1LC3C, IFIT2, PCDHA7, NPNT, DMBX1, ADGRG1, RNF186, LTB, S100G, S100P, CCR3, EXOC3L4, MYOC, C1QTNF9, C1QL2,
RNF113B, FPR1, PODN, CPO, FAM177B, TRADD, ALDH3B1, TRIM55, CGB2, FOXE3, ALOXE3, VWA7, CDK20, PCDH12, CAMK2A, CAMK2B, KLF1, GAL3ST2, NOG, ACCSL, HSD17B13, S100A14, FAM50A, CXCR5, TBC1D17,
F11, C2orf66, PPP1R14D, P2RX1, CLUL1, TSPAN19, GPR150, ESPNL, IL25, MEPE, SFTA2, ADRA2A, ZNF835, VMO1, MSMP, KCTD18, PFN4, PROK1, UBQLNL, SVOP, PRR35, KCNV1, SLC17A8, AGAP2, GPR62,
AKR7A3, RGS8, GCNT3, PLA2G4E, CALML5, ABRA, ZC2HC1B, ABCD2, FZD1, CD86, CARD6, MAEL, TRPM5, R3HDML, KCNJ15, POTEE, POTEI, TOPAZ1, LST1, CLEC2A, CMTM2, KCNK15, MMEL1, CHIA, SDSL,
MAGEB17, GALNT5, TGM5, TEX38, NBPF14, CCDC88B, ANKMY1, MAVS, LHX8, NUP35, ZBTB40, ZNF789, FADS2, NFRKB, PFDN1, GLS2, DDTL, DCDC2B, C6orf120, HNRNPA1L2, PKD1L1, TMF1, CDK7, SEMG1, CYSRT1,
PGM1, C2CD4D, ENPP6, BRINP3, ORAI2, SLC1A5, MAP3K10, CHURC1, ZNF7, PLXNB1, PVALB, ARHGEF10L, BSG, FBXL19, ZNF460, BTD, RANBP6, KCTD15, NIPAL3, TMEM187, TRMT10A, PLEKHH1, TRAPPC8, EPPK1, NCAN,
ARL16, ING3, PACRGL, AGPAT1, CDC42EP2

Decreased expression (112):
- ADH6 (alcohol dehydrogenase 6 (class V))
- LRG1 (leucine rich alpha-2-glycoprotein 1)
- SP100 (SP100 nuclear body protein)
- CACNA1F (calcium voltage-gated channel subunit alpha1 F)
- DRICH1 (aspartate rich 1)
- MRPL53 (mitochondrial ribosomal protein L53)
- GP1BB (glycoprotein Ib platelet subunit beta)
- ZNF467 (zinc finger protein 467)
- GFRA3 (GDNF family receptor alpha 3)
- RORC (RAR related orphan receptor C)
- RAD21L1 (RAD21 cohesin complex component like 1)
- C19orf38 (chromosome 19 open reading frame 38)
- LAMP3 (lysosome associated membrane protein 3)
- CYP26A1 (cytochrome P450 family 26 subfamily A member 1)
- LONRF2 (LON peptidase N-terminal domain and ring finger 2)
- PPP4R2 (protein phosphatase 4 regulatory subunit 2)
- IRX5 (iroquois homeobox 5)
- WNT5A (Wnt family member 5A)
- AZU1 (azurocidin 1)
- TRAF3IP3 (TRAF3 interacting protein 3)
- OXCT2 (3-oxoacid CoA-transferase 2)
- BAAT (bile acid-CoA:amino acid N-acyltransferase)
- TRPM2 (transient receptor potential cation channel subfamily M member 2)
- TUBA8 (tubulin alpha 8)
- SLC22A14 (solute carrier family 22 member 14)
- VSTM1 (V-set and transmembrane domain containing 1)
- ACSBG2 (acyl-CoA synthetase bubblegum family member 2)
- KLC4 (kinesin light chain 4)
- LGALS14 (galectin 14)
- RGS22 (regulator of G protein signaling 22)
- NPIPB7 (nuclear pore complex interacting protein family member B7)
- SMTNL1 (smoothelin like 1)
- CPHXL2 (cytoplasmic polyadenylated homeobox like 2)
- DEUP1 (deuterosome assembly protein 1)
- RAD9B (RAD9 checkpoint clamp component B)
- SPDYE17 (speedy/RINGO cell cycle regulator family member E17)
- CYP3A7 (cytochrome P450 family 3 subfamily A member 7)
- CER1 (cerberus 1, DAN family BMP antagonist)
- DPF3 (double PHD fingers 3)
- TIGD3 (tigger transposable element derived 3)
- IZUMO1 (izumo sperm-oocyte fusion 1)
- PCDHB14 (protocadherin beta 14)
- PRB3 (proline rich protein BstNI subfamily 3)
- THPO (thrombopoietin)
- RAB11FIP4 (RAB11 family interacting protein 4)
- CALCA (calcitonin related polypeptide alpha)
- ACP4 (acid phosphatase 4)
- ZFYVE19 (zinc finger FYVE-type containing 19)
- MVP (major vault protein)
- ZNF765 (zinc finger protein 765)
- PYGO1 (pygopus family PHD finger 1)
- PBX1 (PBX homeobox 1)
- ASAP2 (ArfGAP with SH3 domain, ankyrin repeat and PH domain 2)
- ADIPOR2 (adiponectin receptor 2)
- PLEKHO2 (pleckstrin homology domain containing O2)
- ZIC5 (Zic family zinc finger 5)
- ZNF860 (zinc finger protein 860)
- RAB5C (RAB5C, member RAS oncogene family)
- VPS13A (vacuolar protein sorting 13 homolog A)
- NLRP10 (NLR family pyrin domain containing 10)
- HRH3 (histamine receptor H3)
- LSM10 (LSM10, U7 small nuclear RNA associated)
- ZNF430 (zinc finger protein 430)
- C17orf75 (chromosome 17 open reading frame 75)
- PF4 (platelet factor 4)
- ZFYVE1 (zinc finger FYVE-type containing 1)
- COX6B2 (cytochrome c oxidase subunit 6B2)
- SPDYE18 (speedy/RINGO cell cycle regulator family member E18)
- SYPL2 (synaptophysin like 2)
- WTIP (WT1 interacting protein)
- COMMD10 (COMM domain containing 10)
- RANBP2 (RAN binding protein 2)
- ZEB1 (zinc finger E-box binding homeobox 1)
- ADAMTSL4 (ADAMTS like 4)
- SDK1 (sidekick cell adhesion molecule 1)
- PRICKLE2 (prickle planar cell polarity protein 2)
- MAST4 (microtubule associated serine/threonine kinase family member 4)
- ZBTB14 (zinc finger and BTB domain containing 14)
- BCHE (butyrylcholinesterase)
- MRPL48 (mitochondrial ribosomal protein L48)
- H1-3 (H1.3 linker histone, cluster member)
- SAAL1 (serum amyloid A like 1)
- PNMA8A (PNMA family member 8A)
- NSUN7 (NOP2/Sun RNA methyltransferase family member 7)
- NAV2 (neuron navigator 2)
- GHR (growth hormone receptor)
- XAB2 (XPA binding protein 2)
- PIK3R4 (phosphoinositide-3-kinase regulatory subunit 4)
- THADA (THADA armadillo repeat containing)
- SULT4A1 (sulfotransferase family 4A member 1)
- DDHD2 (DDHD domain containing 2)
- EMG1 (EMG1 N1-specific pseudouridine methyltransferase)
- ZNF256 (zinc finger protein 256)
- SBK2 (SH3 domain binding kinase family member 2)
- ZC3H11A (zinc finger CCCH-type containing 11A)
- AMY2B (amylase alpha 2B)
- NCMAP (non-compact myelin associated protein)
- BACC1 (BPTF associated chromatin complex component 1)
- SPRED1 (sprouty related EVH1 domain containing 1)
- HPSE (heparanase)
- MROH9 (maestro heat like repeat family member 9)
- ZNF576 (zinc finger protein 576)
- BBS1 (Bardet-Biedl syndrome 1)
- LIMCH1 (LIM and calponin homology domains 1)
- LRRC26 (leucine rich repeat containing 26)
- BSPRY (B-box and SPRY domain containing)
- FAAP24 (FA core complex associated protein 24)
- THNSL2 (threonine synthase like 2)
- ABCD1 (ATP binding cassette subfamily D member 1)
- MRPS28 (mitochondrial ribosomal protein S28)
- MICAL2 (microtubule associated monooxygenase, calponin and LIM domain containing 2)
- RTN1 (reticulon 1)
